# CPSF6 Binding Sites In MEFs From Mbnl1/2 KO Myotonic Dystrophy Mice Vs WT Mice GSE60487

Organism: Mus musculus
Source: Enrichr library HDSigDB Mouse 2021
Set type: gene signatures collected for Huntington's disease research
Resource: https://www.hdinhd.org/

Genes (406):
Chst1, Clmn, Adar, Afap1, Pbxip1, Smg7, Stx17, Msh5, Lsp1, Stat2, Tenm3, Cavin2, Adra1d, Dmpk, Cadm1, Adgrl1, Appbp2, Ano6, Lsg1, Dab2, Rcc2, U2surp, Lhx9, Clip2, Ibtk,
Degs2, Pkn1, Zc3h6, Ifitm2, Sema4b, Top2a, Phldb1, Plxnd1, Bud31, Terf2, Evc, mt-Te, Dnttip2, Cbx5, Mapk8ip1, Vps35, Rictor, Fas, Tcof1, Otulin, Rnf213, Ccng1, Slc35e4, Stat1, Setd1b,
Zfhx4, Abraxas2, Neat1, Fubp1, Carmn, Cdip1, Acta2, Ptprz1, Ccdc80, Glis3, Podn, Naa15, Maml3, Ehbp1l1, Cnot12, Loxl1, Psmc5, Sugp2, Mov10, Col5a2, Foxp1, Ei24, Cd2ap, Hoxc6, Ppp2ca,
Zcchc24, Ifi44, Dek, Bst2, Eml5, Inpp5b, Ptprj, Fbln2, Gspt1, Rnd3, Xiap, Haus8, Cpt1a, Smc4, Snx27, Pitx2, Stxbp1, Plekho2, Carhsp1, Tln2, Usp6nl, Rnf19b, Zbtb1, Rhno1, Nubp1,
Tbx15, Tsc22d2, Serpine1, Get4, Ppan, Meg3, Cebpd, Glod4, Cux1, Sulf2, Cav1, Lgals3bp, Plcxd2, Cep89, Rfwd3, Ppp1r16a, Hunk, Cnep1r1, Slf2, Sec62, Usp36, Cenpu, Lrp1, Slco2a1, Sdf2,
Flt1, Lonp1, Il6st, Rny1, Cdh11, Asf1b, Ifit1bl1, Angel2, Rnf150, Dkk2, Hspg2, Cdh13, Lrp6, Fnbp1, Dock3, Rmrp, Armcx4, Cd81, Tef, Hras, Nmt2, Scaf1, Crebbp, Dazap2, Srsf3,
Agrn, Inka2, Muc6, Zfp36l2, Dysf, Kif2a, Yy1, Wdpcp, Fbn2, Epb41l3, Hic1, Tgfbr2, Ptp4a3, Myh9, Akap11, Rb1cc1, Amotl2, Sh3d19, Snap23, Hoxa10, Rack1, Tuba4a, Unc5b, Rnps1, Hip1,
Uty, Macir, Mir214, Ltbp3, Speg, Foxp2, Cxcl5, Hoxa9, Snora64, Ttc3, Sugt1, Atp6ap1, Scarb1, Haus6, Plpp3, Slc35a3, Fhl1, Cdk17, Col3a1, Xpo4, Neurl1b, Necap1, Plce1, Slc2a12, Pdik1l,
Fat4, Prkd3, Slc8a1, Met, Ahnak2, Atp13a3, Sfrp2, B4galt5, Rab5c, Pkd1, Tnrc18, Sned1, Six2, Il1rl1, Mx2, Serpinh1, Tuba1b, Plekhg2, Olfml2a, Usp14, Gja1, Flnb, Runx3, Slc24a3, Ifit3,
Gins2, Ercc5, Cd248, Skil, Hoxd13, Mutyh, Hoxb6, Hivep2, Pura, Glb1l, Nrp1, Psme2, Sptbn1, B3gnt2, Cpsf6, Csgalnact2, Rsad2, Slc30a4, Slc3a2, Tent4b, Qsox1, Lpar3, Celsr2, Mki67, Col6a3,
Map4, Epas1, Tfap2a, Rspo2, Stmn1, Eml4, Aebp1, Sft2d1, Cspg4, Synpo, Thbs2, Slc31a1, Magi1, Rnf123, Nck1, Ppm1e, Rmnd1, Col5a1, Sox4, Fosl2, Col12a1, Ccdc50, Lars2, Dsel, Mib1,
Polb, Tia1, Col8a2, Sorbs2, Ecd, Rnf31, Flt4, Helz2, App, Setd3, Sparc, Ptgis, Pi4kb, Trim25, Nudt13, Alx4, Nfix, Slc9a6, Adam19, Tln1, Lap3, Farp2, Zeb1, Apol6, Lama5,
Axl, P2rx4, Ptov1, Sulf1, Kif1c, Ldlrad4, Tpm1, Syne2, Rnu11, Sdc1, Ift172, Elmo3, Slx4, Zmat3, Uba7, Crtap, Plod2, Tnfrsf12a, Prickle3, Uba52, Dguok, Notch3, Hoxb4, Chst7, Adamts1,
Ncoa3, Rpap3, Tns3, Elf2, Gas1, Hoxb5, Dhx30, Trim32, Lypd6, Xpr1, Tmem109, Igfbp5, Angptl2, Src, Hacd4, Cep250, Lrrc75b, Ubxn7, Itm2b, Zc3h7a, Larp4, Efemp2, Fzd4, Mme, Exoc6b,
Rorb, Scarb2, Slc25a46, Trps1, Ccdc6, Cep70, Zmiz1, Sema3d, Akap12, Tspan4, Pbx3, Thbs1, Fmod, Elavl1, Nbdy, Olfml2b, Plxna2, Timp3, Tmpo, Gask1b, Nfatc4, Emp1, Cthrc1, Dyrk1a, Ankrd12,
Usp10, Cops7a, Sptssa, Alx1, Nisch, Plec, Cluh, Fn1, Arsj, Col1a1, Matr3, Tgfbr3, Pcdh7, Zc3h4, Ptx3, Fbn1, Eif4g1, Pax3, Scrn1, Pml, Parp9, Oas2, Timp2, Crebrf, Lifr,
Srcap, Arhgap11a, Noct, Rpph1, Usp7, Klhdc2

Study: GSE60487
